Organism: Homo sapiens
Source: DSigDB
Evidence: expression signature from Connectivity Map microarrays

Up in HL60 cells (2):
- IL24 (interleukin 24)
- TRDV3 (T cell receptor delta variable 3)

Down in MCF7 cells (7):
- NPIPB3 (nuclear pore complex interacting protein family member B3)
- TRMT2B (tRNA methyltransferase 2B)
- NPIPB4 (nuclear pore complex interacting protein family member B4)
- LOC613037
- NPIPB11 (nuclear pore complex interacting protein family member B11)
- EIF5A (eukaryotic translation initiation factor 5A)
- NPIPB5 (nuclear pore complex interacting protein family member B5)

Down in PC3 cells (12):
ARHGDIA, CALR, FGFR2, MRE11, PBRM1, PHLDA1, PRB1, RNF6, SORBS3, TLN1, TNP2, YWHAE

Up in PC3 cells (8):
RAB2A, EEF1D, TWF1, EIF5B, ENO1, UTP18, PGK1, SIDT2

Compound: SR-95531
